# LJP006 HME1 3H-PI-103-1.11

Organism: Homo sapiens
Source: Enrichr library LINCS L1000 Chem Pert
Set type: genes differentially expressed after treatment with a drug or compound
Resource: https://clue.io/

Up-regulated or higher (54):
- ABCA1 (ATP binding cassette subfamily A member 1)
- ARID5B (AT-rich interaction domain 5B)
- ATF3 (activating transcription factor 3)
- BCL6 (BCL6 transcription repressor)
- BTG1 (BTG anti-proliferation factor 1)
- CA12 (carbonic anhydrase 12)
- CCNG2 (cyclin G2)
- CD14 (CD14 molecule)
- CD24 (CD24 molecule)
- CD55 (CD55 molecule (Cromer blood group))
- CDKN1B (cyclin dependent kinase inhibitor 1B)
- CDKN1C (cyclin dependent kinase inhibitor 1C)
- CLEC2B (C-type lectin domain family 2 member B)
- CLEC3B (C-type lectin domain family 3 member B)
- CPS1 (carbamoyl-phosphate synthase 1)
- CX3CR1 (C-X3-C motif chemokine receptor 1)
- DCN (decorin)
- DST (dystonin)
- DUSP6 (dual specificity phosphatase 6)
- EFNA1 (ephrin A1)
- EGR1 (early growth response 1)
- FOSB (FosB proto-oncogene, AP-1 transcription factor subunit)
- GATA3 (GATA binding protein 3)
- HBB (hemoglobin subunit beta)
- HBP1 (HMG-box transcription factor 1)
- HOXC6 (homeobox C6)
- HSPA6 (heat shock protein family A (Hsp70) member 6)
- KDM3A (lysine demethylase 3A)
- KLF2 (KLF transcription factor 2)
- KLF4 (KLF transcription factor 4)
- KLF6 (KLF transcription factor 6)
- KLHL21 (kelch like family member 21)
- NEAT1 (nuclear paraspeckle assembly transcript 1)
- NUPR1 (nuclear protein 1, transcriptional regulator)
- OSBPL1A (oxysterol binding protein like 1A)
- OSR2 (odd-skipped related transciption factor 2)
- PEG3 (paternally expressed 3)
- RGS10 (regulator of G protein signaling 10)
- RGS2 (regulator of G protein signaling 2)
- RUNX1T1 (RUNX1 partner transcriptional co-repressor 1)
- SERPINA3 (serpin family A member 3)
- SLC7A7 (solute carrier family 7 member 7)
- SOD2 (superoxide dismutase 2)
- TBL1X (transducin beta like 1 X-linked)
- TBX2 (T-box transcription factor 2)
- TFF1 (trefoil factor 1)
- TFPI (tissue factor pathway inhibitor)
- TGFBR3 (transforming growth factor beta receptor 3)
- TNFSF10 (TNF superfamily member 10)
- TSC22D3 (TSC22 domain family member 3)
- TXNIP (thioredoxin interacting protein)
- VNN1 (vanin 1)
- WASHC4 (WASH complex subunit 4)
- ZIC1 (Zic family zinc finger 1)

Down-regulated or lower (52):
TF, YTHDF1, CDC25A, PRUNE2, SDC2, ADO, TIPARP, SLC7A5, TSPYL5, ARL4C, TGFA, CRNN, CCND1, KRT4, MAT2A, DSP, AZGP1, PTPRN2, SRSF2, IL1B, NXT1, NMU, POLR1C, NOP16, MTERF3,
GNAL, FEZ1, LAPTM4B, ECM1, CES1, CCNE2, RBP1, ZBED2, THBS1, PGC, AKAP12, RRS1, BEX1, TCFL5, JMJD6, ACTN1, SMCO4, SLBP, PCP4, GNG4, GLS, GREM1, SCG5, ANPEP, NPTX2,
XIST, EIF5A
